Set: Gastrointestinal stromal tumor C0238198 human GSE15966 sample 76
Species: Homo sapiens
Database: Enrichr library Disease Perturbations from GEO
Study: GSE15966
Set type: genes differentially expressed in disease samples or models against controls
Resource: http://www.ncbi.nlm.nih.gov/geo/

Up-regulated or higher (380):
DEF6, ZNF117, TRAF5, H2AC20, LRRCC1, SAMD9L, KIAA1652, PTGR3, UNC5B, NCAPD2, ANKRD20A9P, ZNF195, PPIL4, CD4, ZFP3, GIMAP5, SPECC1L, CHD1L, SFPQ, NINJ1, RNASE6, FCER1G, MKRN9P, SNCA, BIRC3,
GMFG, TLK2, FBN1, TESC, LMO2, HCST, CIC, CCR7, SP140L, ERAP1, GNG11, ALKBH4, NPHP4, TSPAN18, PPIG, NELL1, AQP1, WASL, GUK1, TIMM17B, ERF, SLC10A3, PLAAT4, PHF1, SGSH,
DDX43, SEC31B, ZNF43, CEBPD, ZNF727, SMOX, CNTLN, LXN, CYP3A4, NRG2, MRPS2, C1S, ZNF714, PABPC3, C1orf53, CPB2, UGGT1, LRRC37A3, LIAS, C1R, TMEM198, NOP58, KLRB1, ZNF808, JAML,
MAGEA1, GPBAR1, GATA6, SSX1, ADH1C, AR, PTPA, ZNF347, ABHD6, BRAP, SCLT1, TAOK3, ZNF708, CD28, APOC1, LPAR4, MOB3B, WNT16, HBA2, ZNF430, ZNF709, AGPAT4-IT1, LOC100505870, SLCO2A1, HMOX1,
ZIM2, CAVIN2, DNASE1L3, HEMGN, AIM2, FAXDC2, CBLN2, PCED1B, RHOBTB1, C11orf96, ZNF417, VAMP8, IFT74, GUF1, AGO2, LOC648987, S1PR4, CMTR1, AP1G2, MIEF2, LENG1, IL32, PF4V1, FTL, AMIGO2,
RNF10, CYTH1, ANKRD36BP2, ITGA4, GBP3, PRRT2, SEC31A, CARD6, ATG16L2, NEXN, DORIP1, ZNF208, SUSD3, PPP2R3C, SATB1, LOC100507642, H3C3, RUFY1, HSPD1, CDKN2D, PRPF38B, C9, CYP1B1, ZNF674, AHSG,
EMP3, LIMS3, EGFLAM, DPY19L2P4, PTOV1-AS2, TNFRSF14, NDUFAF6, SFSWAP, MERTK, TGFBI, TTC14, ZNF429, ENO2, LECT2, FLJ32255, NR2F1, CABIN1, BLTP1, HEBP1, IL4R, MEOX2, ZNF479, ZNF675, ISLR, TCF7L1,
NUP54, SERPINC1, NIPBL, ZNF254, LINC01000, P2RX3, NBEAL1, CUL9, PCNT, ITIH4, B3GAT3, ZNF676, DGCR8, NDUFAF2, CYP2E1, MICOS13, MPIG6B, ZNF268, B3GALT4, ADCY4, ZNF600, ZNF385D, PENK, DEFA3, TMED1,
ZNF680, GOLIM4, ZNF100, RBPMS2, CYP2C19, APOH, PLOD2, DTWD1, GYPB, CTSS, ZNF684, ARG2, LOC100507131, DCLK2, ZNF595, ZNF813, ADGRL3, DPP10-AS1, TTC19, HOXA-AS3, TM4SF4, SP110, RSPH1, CYP2C9, TMEM154,
ACIN1, GUCY1A2, ALB, AKAP9, SMAD1, HCLS1, LOC729978, SLITRK6, CD52, RAD54L, A2M, HP, NSA2, GABARAP, ING3, UBAP2, FLJ11292, FBXO7, MAP2K3, LOC101927056, ZNF665, RTP4, DNAAF11, PLK3, PABIR3,
ALAS2, ZNF681, ZNF155, KCNJ2, ZNF157, LOC439911, FCGR1BP, NOAZFP, MTUS2, ZNF223, BRIP1, DDR2, FYB1, ZFAT, PIM3, SPINK1, DNAJC8, ACADM, AGT, LINC00597, GPM6B, ARHGAP9, CDK20, TYROBP, SECISBP2,
ZNF92, ADH1B, APOC3, TTTY13, TTR, C1orf162, ARG1, HES4, HBD, AGER, DPP7, HLA-J, MXI1, ZNF225, SAMHD1, CCDC3, ZNF431, TAF3, ZNF267, SP140, ZNF34, PTPN12, UGT2B7, MTG1, LOC101927550,
PLA2G12A, NPNT, RBP4, HBQ1, PRKAG3, C9orf85, HMG20A, XRCC4, PHPT1, SH3BGRL3, ZNF85, FBXO41, EVI2B, F9, IFI30, HRG, AMT, PSPC1, KRABD4, GRB14, ORM2, SHANK3, SLITRK3, TBX21, HLA-B,
ZNF264, CTSZ, MAPK4, SPACA6, BAG6, LLPH-DT, IQGAP2, ZNF141, TMOD4, LARS1, ARRDC4, NBPF19, GPATCH11, PECAM1, RPS6KA2, HBG1, SELENOM, DOCK6, FCRLB, ECSCR, ZNF91, ING2, FBXO2, NUAK1, ZNF718,
ATP1B2, COX7B2, PZP, ADAM10, RP9, ZNF148, TBC1D3F, AZIN1, SLC25A39, SYT1, CENPP, GPX1, ANKRD36, RPS4Y2, ZNF761, PRRT1, GABBR1, PDLIM3, C1QA, NUDT9P1, NPL, ZNF433, ANKRD36B, LOC729737, SLC2A1,
LOC613037, LRRK2, ARGLU1, ANKRD36C, HLA-F

Down-regulated or lower (220):
ADAMDEC1, ADCYAP1, ADO, ALDH1A3, ALG11, ALKAL2, ANKRD30BP3, ANKRD33B, ANKRD46, APOBEC2, AREG, ARHGDIG, ARL5A, ASXL2, ATE1, ATG9B, ATP5MJ, B3GNT2, BACH1, BASP1, BBS10, BCHE, BDH2, BTG2, C1QTNF1,
CA2, CA3, CCL20, CCZ1B, CDC37L1, CDC50B, CDK5RAP1, CILP, CLEC2B, CLIC2, CMPK2, CNIH4, CNTFR, COL8A2, COX16, COX6C, COXFA4L3, CSMD3, CTAGE10P, CTSF, DCN, DECR1, DHRS7, DNAJB11, DNAJC15,
DNALI1, DUSP6, DYNLT1, EDEM3, EDN3, EEF1B2, EFR3A, EGR1, EGR3, EIF3E, ELAPOR1, ERBIN, EVPL, FABP5, FAM110B, FAM171A1, FAP, FBXL3, FDCSP, FIBIN, FNDC1, FOXL2, FPGT, FRK, FZD10,
G0S2, GAP43, GDI2, GLI3, GOLPH3L, GPC4, GPR137B, GRAMD2B, GSKIP, HACE1, HAND1, HCAR1, HOXC-AS3, HOXC10, HOXC8, HSD11B1, HSPA2, IL13RA2, IL33, ITPR1, KANK4, KBTBD11, KCTD3, KLF10, LIMA1,
LIMCH1, LINC00621, LINC00849, LINC01096, LIPF, LMO3, LOC101929497, LOC284244, LPAL2, LRRC1, LUM, LZTS1, MACROH2A1, MACROH2A2, MEIS2, MLLT11, MMP1, MMP10, MMP3, MORC3, MRFAP1L1, MYL12A, MYL12B, MYOC, NDUFB3,
NOL11, NREP, NTM, OAT, ODAD1, ODF4, OTX1, PCDH18, PCDHB16, PCDHB4, PCDHGA12, PDIK1L, PDZD2, PEX2, PIBF1, PID1, PIGB, PIGP, PIGZ, PITX2, PJA2, PLEK, POLB, POLR2K, PPIC,
PRKAR1A, PRTFDC1, PTGS2, PXDN, RAB18, RAB1A, RAP2A, RBIS, RBM46, RDH14, RETREG1, RFTN2, RGS1, RNF208, RPL30, RPL36A, RPL9, RPS23, RPS27A, RPS7, RPS7P5, RRM2B, RRS1, SCG5, SEL1L,
SELENOF, SELENOT, SF3B6, SKIDA1, SLC16A2, SLC33A1, SNORA62, SOX4, SPINK2, SPRY1, SPRY2, ST6GALNAC3, STEAP1, STX7, STXBP4, SUCLG1, TBX15, TCIM, TDRD9, TFRC, THAP1, TMEM229A, TMEM263, TMEM60, TMEM64,
TNN, TOMM7, TOX, TSPAN6, TSPYL5, TTC32, UCHL1, UCHL3, UNC5D, USP53, VAMP7, VCAM1, VCAN, WDR41, XPNPEP1, YPEL5, ZNF469, ZNF511, ZNF8, ZSWIM7
